MA-43-MR37_1uM
Homo sapiens, Harmonizome dataset NIBR DRUG-seq U2OS MoA Box Gene Expression Profiles

Dose=1uM (Novartis)

Set type: drug perturbation
Association: gene-drug perturbation associations by differential expression of gene following drug perturbation
Measurement: gene expression by RNA-seq

Increased expression (307):
S100A2, HRNR, TAGLN, MT2A, TIMP1, MMP10, TMSB10, ESM1, OCIAD2, CD63, S100A6, RHOB, PFN1, SNU13, TM4SF1, TMEM156, BCL2A1, IER3, ACTG1, PSMD2, FOXD1, HMGA1, KCNMA1, UPP1, SLC25A37,
VIM, CD59, RHOC, SLAMF9, ATP6V0B, PFDN2, FN1, TUBA1C, MYL12B, TMBIM6, KRT17, NME1-NME2, CTSB, ARPC2, GSTO1, PLAUR, KISS1, RHOA, MYEOV, SMAGP, POTEF, KRT6A, MCL1, SSR3, NDRG1,
S100A11, ARPC1B, CLIC1, CCN2, PPY, GLRX, FGF1, SHC1, PDLIM4, RHOF, NR4A3, C5orf46, MPRIP, CD44, ID1, NOP10, CAPN2, PRDM1, MYL12A, ID3, ARHGAP22, CLMB, GNAS, PMEPA1, TXN2,
PCSK7, EIF1, TUBA1A, CSNK1E, CSRP1, FRMD8, TPST1, GCNA, CRYAB, SERPINE1, SH3BGRL3, TRIB3, ANTXR2, ACTG2, IFI27L2, LAMC2, TMEM154, CXCL8, LAMTOR5, RTN4, TGM2, AREG, MAP1LC3B2, SLC20A1, GLIPR1,
PHLDA2, FKBP1A, COX6C, IL11, ARPC4-TTLL3, MYL2, PSMB7, MED10, PSMA7, SPNS1, DVL1, MT1E, ETV5, PSMB3, TSPO, OLAH, SPOCD1, CAMK2N1, VGF, RHOG, DOCK4, FXYD5, EPHA4, NLRP3, SCG5,
ATP5F1E, LINC02762, POMP, KRTAP2-3, PLEK2, TAF13, MFSD2B, RPL22L1, RNASE1, ISG20, HBEGF, PGK1, SERP1, SPHK1, BATF, CTPS1, TIE1, CCL3, CHCHD2, ITGA6, PXDN, CCL20, CAP1, BOLA2B, ISG15,
XAGE1A, TTC9B, ETV4, TMEM158, PHLDA1, SAR1A, TXNDC17, CLTB, TUBB6, PRDX1, ITGB5, S100A10, RPL31, C11orf91, CYSTM1, KRT34, DNMBP, CST3, KDELR2, FGF5, DEF8, IL24, SPRR2D, LRRFIP1, NPAS2,
ATOX1, COQ10B, UBA52, CIB1, DSTN, ERRFI1, SEMA7A, SH3KBP1, TMEM171, RNF145, STAM2, COL4A1, UFM1, MTCH1, HPCAL1, NR4A1, EMP1, GUK1, DCBLD2, UBC, ASL, COX6A1, ATP5F1B, PSMD12, ZYX,
SEC61B, SYPL1, RPS13, TPM4, LRP10, MRPL41, SPCS3, TUBA1B, PLEC, OSBP2, SPRY2, ITM2C, MGST3, NUDT4, DUSP12, SELENOK, NDUFB4, LAMB3, RSL24D1, PLXNA2, SELENOS, EXTL3, LRRC8A, PPP3CA, DUSP7,
EIF4G2, KLF6, PLIN3, MAX, YWHAB, CCT4, ARPC5, LDHA, CD9, TOX4, TUBB2A, KRT81, SRPX, FAU, RFTN1, MRPL36, HINT1, THBS1, POLD4, SEC61G, COTL1, CD274, PPFIBP1, TXNRD1, KIAA1549L,
NDUFC2, PCMT1, IGFBP6, IFFO1, ANKRD1, FOSB, KPNA4, UBALD2, BTN3A3, FHOD1, CD55, PTGS1, RNF181, SUN3, PDPN, COXFA4, PSMB4, KHDRBS3, NFKBIZ, RAPGEF3, KRT15, CD40, MSN, PTPRE, MAP2K1,
ANOS1, MT1H, TMEM200A, UQCRFS1, OST4, CDC42, GNB1, PITPNC1, NEDD4L, CALM1, RPL37, RPL39, SFXN3, RPL38, GNG12, KLF2, PRNP, SERTAD1, LEPROTL1, TMA7, MAP7D1, TPD52L2, PTRH2, PSMB2, MDH2,
TMED2, AGO2, BIRC2, SPRED2, TSPAN5, SUB1, CACNA2D4

Decreased expression (249):
CLPTM1L, DHRS2, EDN2, PCLO, CPA4, CENPM, MAGED1, PDLIM1, TNNI3, FDXR, TRIP6, ALOX5, KRT80, LOXL1, UCP2, GPC1, MDK, AP1M2, TPM1, HAPLN1, SLC12A7, TK1, GSTM4, IMPA2, ZNF404,
F2R, CD70, HSD17B4, MN1, ZXDB, TMEM37, AKIP1, CDK4, PCLAF, STMN1, EEF1A2, WNT11, FZD2, MCM6, LOXL4, ACKR3, C1orf198, MOV10, SSC4D, RNF187, TMSB4X, CXCL14, DDB2, FHL2, TMEM45A,
PLK2, MCM7, MCM3, IDH2, BMP4, ANXA8L1, COL16A1, HNRNPD, LRIG1, TNNT2, ANAPC7, NIPSNAP1, LAYN, JUND, C1QTNF12, ERI3, RHOBTB3, SDC1, CDC42EP3, SMARCB1, DDIT4, TRIM16, NFIB, BAX, NINJ1,
CHD4, CDKN2C, PTMA, MAB21L4, MARCKSL1, SMARCA4, TGFB2, LMNB2, GSDMD, SAC3D1, BABAM2, LAMA5, TYMS, GPX1, PRPF19, TUBB, NACC2, FOXS1, ABLIM1, THOC6, GAMT, EPB41L3, UBL4A, UBTF, MTHFD1,
PDXK, SNAPC1, TEDC2, ASF1B, ALDH3B1, SLPI, TRIM28, SYNPO, PAFAH1B3, MRPL30, NPPB, PKMYT1, RASL10B, RRM2, GINS2, ANXA10, SERPINH1, NXN, AKR7A2, NONO, SMG9, FOXO6, ADGRD1, SLC25A1, SLC39A11,
PAOX, RARRES2, PDK2, C1QTNF2, TUBA3C, STXBP6, C11orf71, CCDC28B, CNFN, COL1A1, COMTD1, PNMA6A, OLFML3, LSM14B, TP53, SNRPA, IMPDH2, DNAJC5, SSRP1, HNRNPA1, SIVA1, RAB11FIP4, KHK, CDCA8, CENPF,
CDCA3, THAP7, MCM5, CRABP2, HSPA1A, KDM1A, RMI2, ANP32B, AJUBA, INTS1, PBX1, CNPY4, SH3BP5, KPNB1, FADS2, MXD3, SHOC1, QPRT, SEMA6B, DNAJC11, PLCD1, DYSF, APEX1, MMP24, NME3,
PARD3, ZKSCAN2, TMEM106C, CDT1, CKAP4, SPARC, ASS1, NUAK1, SH3RF3, B9D1, NOP53, EIF4G1, CNN3, ERG28, ZNF580, ADAMTS12, RUNX2, RAB34, HMGB2, FLOT1, ENO2, DTYMK, PLAC8, NADK2, KCNH2,
DNMT1, BAZ1B, KRT8, CUEDC2, AMPH, CARM1, TBCD, FSTL1, PHGDH, PDZD2, SLC33A2, LACTB, ROGDI, KIFC1, MPND, RPL18, TAF15, SAFB, RAB11FIP1, TEF, SMAD6, PFKL, MKI67, CCDC85B, RBMX,
NUP62, ARVCF, EIF3B, PLEKHG4B, CCBE1, USP5, CALR, EEF2, APLP1, NPPC, ARID1A, PARP2, SERTAD4, PRPF31, HDLBP, E2F1, KCNMB4, RIPOR2, RBMS3, POMZP3, MOB3B, GAS6, TRIM47, NAP1L1
